# Anethole trithione_A-427

Organism: Homo sapiens
Source: Harmonizome dataset Tahoe Therapeutics Tahoe 100M Perturbation Atlas
Set type: drug perturbation
Association: gene-drug perturbation associations by differential expression of gene following drug perturbation
Measurement: gene expression by RNA-seq

Anethole trithione perturbation in A-427 cell line (Tahoe Therapeutics)

Increased expression (100):
- HSP90AB1 (heat shock protein 90 alpha family class B member 1)
- GAPDH (glyceraldehyde-3-phosphate dehydrogenase)
- JMJD1C (jumonji domain containing 1C)
- RAB7A (RAB7A, member RAS oncogene family)
- ADIPOR2 (adiponectin receptor 2)
- NAP1L1 (nucleosome assembly protein 1 like 1)
- VIM (vimentin)
- HMGA2 (high mobility group AT-hook 2)
- PPP6R3 (protein phosphatase 6 regulatory subunit 3)
- RRM2 (ribonucleotide reductase regulatory subunit M2)
- INTS6 (integrator complex subunit 6)
- TMSB10 (thymosin beta 10)
- YAP1 (Yes1 associated transcriptional regulator)
- TPI1 (triosephosphate isomerase 1)
- HSP90AA1 (heat shock protein 90 alpha family class A member 1)
- TPT1 (tumor protein, translationally-controlled 1)
- HIVEP2 (HIVEP zinc finger 2)
- ZSWIM6 (zinc finger SWIM-type containing 6)
- ANKRD17 (ankyrin repeat domain 17)
- YBX3 (Y-box binding protein 3)
- ACTG1 (actin gamma 1)
- RPS27A (ribosomal protein S27a)
- HSP90B1 (heat shock protein 90 beta family member 1)
- DENND5A (DENN domain containing 5A)
- MYL6 (myosin light chain 6)
- RPS12 (ribosomal protein S12)
- PTMA (prothymosin alpha)
- ZFAND3 (zinc finger AN1-type containing 3)
- NPM1 (nucleophosmin 1)
- SLC7A11 (solute carrier family 7 member 11)
- SPAG9 (sperm associated antigen 9)
- DDX5 (DEAD-box helicase 5)
- LRPPRC (leucine rich pentatricopeptide repeat containing)
- TBL1XR1 (TBL1X/Y related 1)
- RCOR1 (REST corepressor 1)
- HSPA8 (heat shock protein family A (Hsp70) member 8)
- HNRNPA2B1 (heterogeneous nuclear ribonucleoprotein A2/B1)
- PTGES3 (prostaglandin E synthase 3)
- ASPH (aspartate beta-hydroxylase)
- UBC (ubiquitin C)
- RAPGEF6 (Rap guanine nucleotide exchange factor 6)
- CTNNA1 (catenin alpha 1)
- PMEPA1 (prostate transmembrane protein, androgen induced 1)
- RPL3 (ribosomal protein L3)
- CALR (calreticulin)
- ASXL1 (ASXL transcriptional regulator 1)
- NSD2 (nuclear receptor binding SET domain protein 2)
- CLTC (clathrin heavy chain)
- TPM3 (tropomyosin 3)
- USP9X (ubiquitin specific peptidase 9 X-linked)
- OSBPL8 (oxysterol binding protein like 8)
- PABPC1 (poly(A) binding protein cytoplasmic 1)
- SFPQ (splicing factor proline and glutamine rich)
- BRD2 (bromodomain containing 2)
- NF1 (neurofibromin 1)
- UBR4 (ubiquitin protein ligase E3 component n-recognin 4)
- APLP2 (amyloid beta precursor like protein 2)
- IGF2BP3 (insulin like growth factor 2 mRNA binding protein 3)
- LRRC23 (leucine rich repeat containing 23)
- DNAJC5 (DnaJ heat shock protein family (Hsp40) member C5)
- GSK3B (glycogen synthase kinase 3 beta)
- FNDC3B (fibronectin type III domain containing 3B)
- LPP (LIM domain containing preferred translocation partner in lipoma)
- SETX (senataxin)
- ARIH1 (ariadne RBR E3 ubiquitin protein ligase 1)
- CALM2 (calmodulin 2)
- EIF4A1 (eukaryotic translation initiation factor 4A1)
- PPP1R15A (protein phosphatase 1 regulatory subunit 15A)
- ERC1 (ELKS/RAB6-interacting/CAST family member 1)
- MYH9 (myosin heavy chain 9)
- TNRC18 (trinucleotide repeat containing 18)
- SEMA3A (semaphorin 3A)
- DSCAM (DS cell adhesion molecule)
- BNIP3L (BCL2 interacting protein 3 like)
- RPS8 (ribosomal protein S8)
- MTAP (methylthioadenosine phosphorylase)
- MSRB3 (methionine sulfoxide reductase B3)
- ARB2A (ARB2 cotranscriptional regulator A)
- DOCK1 (dedicator of cytokinesis 1)
- STAU1 (staufen double-stranded RNA binding protein 1)
- DNAJA1 (DnaJ heat shock protein family (Hsp40) member A1)
- SIK3 (SIK family kinase 3)
- EZH2 (enhancer of zeste 2 polycomb repressive complex 2 subunit)
- RALGAPB (Ral GTPase activating protein non-catalytic subunit beta)
- CREBBP (CREB binding lysine acetyltransferase)
- PSMD11 (proteasome 26S subunit, non-ATPase 11)
- MYL12B (myosin light chain 12B)
- PUM2 (pumilio RNA binding family member 2)
- WNK1 (WNK lysine deficient protein kinase 1)
- STIP1 (stress induced phosphoprotein 1)
- AGAP1 (ArfGAP with GTPase domain, ankyrin repeat and PH domain 1)
- HNRNPA1 (heterogeneous nuclear ribonucleoprotein A1)
- MDM2 (MDM2 proto-oncogene)
- RAB10 (RAB10, member RAS oncogene family)
- H3-3B (H3.3 histone B)
- SLC38A2 (solute carrier family 38 member 2)
- JUN (Jun proto-oncogene, AP-1 transcription factor subunit)
- SMC1A (structural maintenance of chromosomes 1A)
- EDARADD (EDAR associated via death domain)
- KDM5A (lysine demethylase 5A)

Decreased expression (100):
- NLGN1 (neuroligin 1)
- SLC2A3 (solute carrier family 2 member 3)
- ALDH1A1 (aldehyde dehydrogenase 1 family member A1)
- MMP12 (matrix metallopeptidase 12)
- LRRTM4 (leucine rich repeat transmembrane neuronal 4)
- SYT1 (synaptotagmin 1)
- ERBB4 (erb-b2 receptor tyrosine kinase 4)
- NR5A2 (nuclear receptor subfamily 5 group A member 2)
- EGLN1 (egl-9 family hypoxia inducible factor 1)
- BIRC3 (baculoviral IAP repeat containing 3)
- ROBO2 (roundabout guidance receptor 2)
- SNCA (synuclein alpha)
- ATP5F1B (ATP synthase F1 subunit beta)
- BCHE (butyrylcholinesterase)
- TMEM123 (transmembrane protein 123)
- RPL35A (ribosomal protein L35a)
- EDN1 (endothelin 1)
- ITGBL1 (integrin subunit beta like 1)
- ZBTB20 (zinc finger and BTB domain containing 20)
- OXR1 (oxidation resistance 1)
- DKK1 (dickkopf Wnt signaling pathway inhibitor 1)
- CRIM1 (cysteine rich transmembrane BMP regulator 1)
- PDE4B (phosphodiesterase 4B)
- GRB2 (growth factor receptor bound protein 2)
- CCN2 (cellular communication network factor 2)
- YEATS2 (YEATS domain containing 2)
- CRISPLD1 (cysteine rich secretory protein LCCL domain containing 1)
- PLEKHA5 (pleckstrin homology domain containing A5)
- POTEF (POTE ankyrin domain family member F)
- ZNF292 (zinc finger protein 292)
- LARP1 (La ribonucleoprotein 1, translational regulator)
- VDAC1 (voltage dependent anion channel 1)
- TSPAN5 (tetraspanin 5)
- EPHA6 (EPH receptor A6)
- STARD4 (StAR related lipid transfer domain containing 4)
- DLGAP1 (DLG associated protein 1)
- HMGA1 (high mobility group AT-hook 1)
- TXNRD1 (thioredoxin reductase 1)
- PACS1 (phosphofurin acidic cluster sorting protein 1)
- SLC38A1 (solute carrier family 38 member 1)
- CDK6 (cyclin dependent kinase 6)
- PPP4R1 (protein phosphatase 4 regulatory subunit 1)
- PIK3CA (phosphatidylinositol-4,5-bisphosphate 3-kinase catalytic subunit alpha)
- NHSL1 (NHS like 1)
- SPIRE1 (spire type actin nucleation factor 1)
- CLDN1 (claudin 1)
- MAP1B (microtubule associated protein 1B)
- NRG1 (neuregulin 1)
- KHDRBS1 (KH RNA binding domain containing, signal transduction associated 1)
- XPO1 (exportin 1)
- PTPN12 (protein tyrosine phosphatase non-receptor type 12)
- WDR45B (WD repeat domain 45B)
- LDHB (lactate dehydrogenase B)
- MBNL1 (muscleblind like splicing regulator 1)
- FTH1 (ferritin heavy chain 1)
- TPD52 (tumor protein D52)
- RPL36 (ribosomal protein L36)
- VRK2 (VRK serine/threonine kinase 2)
- GASK1B (golgi associated kinase 1B)
- PGK1 (phosphoglycerate kinase 1)
- NEK7 (NIMA related kinase 7)
- RPRD2 (regulation of nuclear pre-mRNA domain containing 2)
- SEPTIN7 (septin 7)
- AHNAK (AHNAK nucleoprotein)
- DTNA (dystrobrevin alpha)
- EGFR (epidermal growth factor receptor)
- FAM117B (family with sequence similarity 117 member B)
- ZFP64 (ZFP64 zinc finger protein)
- SINHCAF (SIN3-HDAC complex associated factor)
- GNAI1 (G protein subunit alpha i1)
- RPL32 (ribosomal protein L32)
- NEBL (nebulette)
- NKTR (natural killer cell triggering receptor)
- TWSG1 (twisted gastrulation BMP signaling modulator 1)
- PAWR (pro-apoptotic WT1 regulator)
- RPS26 (ribosomal protein S26)
- ANKIB1 (ankyrin repeat and IBR domain containing 1)
- DPYD (dihydropyrimidine dehydrogenase)
- DLC1 (DLC1 Rho GTPase activating protein)
- NPEPPS (aminopeptidase puromycin sensitive)
- THUMPD2 (THUMP domain 2 tRNA and snRNA guanosine methyltransferase)
- CCDC14 (coiled-coil domain containing 14)
- CCSER1 (coiled-coil serine rich protein 1)
- TEAD1 (TEA domain transcription factor 1)
- THSD7A (thrombospondin type 1 domain containing 7A)
- PPDPF (pancreatic progenitor cell differentiation and proliferation factor)
- PARD6B (par-6 family cell polarity regulator beta)
- GAS2L3 (growth arrest specific 2 like 3)
- FEZ2 (fasciculation and elongation protein zeta 2)
- FSTL5 (follistatin like 5)
- BBX (BBX high mobility group box domain containing)
- CDCA2 (cell division cycle associated 2)
- CNRIP1 (cannabinoid receptor interacting protein 1)
- PALS2 (protein associated with LIN7 2, MAGUK p55 family member)
- WWC1 (WW and C2 domain containing 1)
- MPG (N-methylpurine DNA glycosylase)
- SMURF2 (SMAD specific E3 ubiquitin protein ligase 2)
- GNB4 (G protein subunit beta 4)
- UBA6 (ubiquitin like modifier activating enzyme 6)
- SLF2 (SMC5/6 complex localization factor 2)
